Gene set: MCF7 BRD4770 10UM 24H
Species: Homo sapiens
Database: Enrichr library Sciplex Drug Perturbation Signatures 2025
Set type: genes differentially expressed after treatment with a drug or compound
Resource: https://jaspar.elixir.no/

Up-regulated or higher (499):
AAK1, ABCC1, ABHD17C, ABL2, ACADVL, ACTN1, ACTN4, ADAMTS19, ADCY9, ADIPOR2, ADRM1, AGPAT3, AHCYL1, AHNAK, ALCAM, AMBRA1, ANAPC1, ANK3, ANKRD13D, ANXA2, AOPEP, ARF4, ARHGAP1, ARID2, ARID5B,
ARIH1, ARL15, ARMC8, ARMH3, ARSG, ASCC1, ASF1B, ATP13A3, ATP6V1D, ATRX, ATXN2, BAG1, BAG3, BASP1, BCAS2, BCAS3, BCAS4, BCL2L1, BCL2L2-PABPN1, BIRC6, BRD2, CACNG4, CALCR, CAMK2N1, CAMTA1,
CANX, CAPZB, CASP8AP2, CASZ1, CAV1, CBFA2T2, CCDC159, CCND1, CCNYL1, CD63, CD9, CDC27, CDC42BPB, CDK5, CDPF1, CDV3, CELSR1, CELSR2, CEMIP2, CENPB, CENPP, CHN1, CHST15, CKAP4, CLASP2,
CLDN3, CLDN4, CLIC4, CLIP1, CMBL, CNOT1, CNPY2, COBL, COL4A5, COX7C, CPAP, CPSF2, CRCP, CREBBP, CSNK1A1, CSRP1, CST3, CTNND1, CTNND2, CTSD, CUEDC1, CXCL12, CYB561, CYP1B1, DAND5,
DAPK3, DCDC2, DDAH1, DDHD1, DDX6, DIAPH2, DICER1, DIP2B, DLC1, DLG5, DLGAP3, DMXL2, DNAJB6, DNAJC1, DNASE1, DSPP, DTNA, DTNB, DYNC1H1, DYNC1LI2, EEF1A1, EEIG1, EIF2AK1, EIF2AK3, EIF3H,
EIF4G2, ELF3, ELOF1, EMB, EMP2, EP400, EPHA6, ERBB4, ERMP1, ERO1A, ESR1, ESYT2, EVL, EZR, FAM107B, FAM174B, FAM193B, FAR1, FAXDC2, FBP1, FBXO22, FLNA, FOXA1, FTH1, FUT8,
FZR1, GALNT2, GALNTL6, GARRE1, GATAD1, GATAD2A, GDNF, GINM1, GIPC1, GLYR1, GNA14, GNAS, GNB1, GOLM2, GPCPD1, GPR137C, GPRC5A, GREB1L, GRHL2, GSE1, H2BC6, HEATR1, HERC2, HERC4, HIBADH,
HIF1A, HILPDA, HIPK1, HIPK3, HNRNPA2B1, HSF1, HSP90AA1, HSP90B1, HSPB1, IDH2, IER5L, IGF1R, IGF2R, IGFBP5, IGSF1, INO80, INPP4B, INSIG1, ITFG2, ITGAV, ITGB1, ITPKC, JAK1, KANK2, KAZN,
KCMF1, KCTD20, KDELR1, KDM4B, KHDC4, KIAA0319L, KLF6, KMT2A, KMT2C, KMT5B, KPNA6, KRT13, KRT8, KRT80, LAMA5, LARP1, LARP4B, LCOR, LDB2, LDLR, LGALS3, LITAF, LMCD1, LONRF2, LRP11,
LRRFIP1, LURAP1L, MACF1, MACROD2, MACROH2A1, MALRD1, MAP3K1, MAP7, MAPK8, MAPKAPK2, MARCHF3, MARK3, MARVELD3, MAU2, MBTPS1, MCM9, MDM2, MED15, METRN, METRNL, MIDEAS, MLLT3, MOK, MRPL13, MRPL9,
MRTFB, MSI2, MSL2, MYDGF, MYL12B, MYO6, MYOF, MZT2A, N4BP2L2, NCAM2, NCKAP5, NCOA7, NCOR2, NECTIN2, NEDD9, NEMF, NHERF1, NLK, NME3, NOCT, NPAS3, NPTN, NPY1R, NRBP1, NRCAM,
NT5DC1, NXNL2, OAZ1, OCLN, PABPC1, PACS1, PAPOLA, PAPSS2, PARD6B, PARN, PATJ, PAWR, PAXBP1, PBRM1, PCBP2, PCDHB16, PDGFB, PDS5B, PEX13, PHACTR2, PHKB, PIAS1, PIK3C2A, PIK3R1, PIKFYVE,
PISD, PITPNA, PKNOX1, PLEC, PLOD1, PLOD2, PLXDC2, PMM2, PNISR, PNN, POLE, POLR2A, PPDPF, PPFIA1, PPM1B, PPM1D, PPM1G, PPP1R12A, PPP2CB, PPWD1, PRAG1, PRKCA, PRPF6, PRRC2C, PRSS8,
PSMA7, PSMC1, PSMD2, PSME4, PTMS, PTPN11, PTPN21, PTPRA, PTPRK, PTTG1IP, QRICH1, RAB11FIP1, RAB6A, RABL6, RALA, RALGAPA1, RAPGEF1, RBM4, REPS2, RET, RFX3, RGS6, RHOD, RIN2, RNASE1,
RNASEH2C, RNF115, RNF150, RNF24, RNF38, RNF41, RPL13A, RPL28, RPL8, RPS9, RTN3, RUVBL2, S100A11, SAMD1, SCAF11, SEC63, SENP5, SEPTIN9, SERINC5, SERPINA2, SERPINA3, SET, SETX, SFMBT2, SFXN2,
SGMS1, SH3BP5, SH3D19, SHISA9, SHOC2, SIK3, SKIL, SKP1, SLC16A7, SLC19A2, SLC25A25, SLC25A36, SLC38A1, SLC38A10, SLC39A11, SLC3A2, SLC44A2, SLC6A14, SLC75A1, SMARCA4, SMCHD1, SMG5, SMURF1, SMURF2, SMYD3,
SNX14, SNX24, SNX29, SOX4, SPINT1, SPPL2A, SPRED2, SQSTM1, SRBD1, SREBF2, SRGAP1, SRP54, SRRM2, SRSF4, SS18L1, ST3GAL1, STARD13, STK40, STRN3, SULF2, SULT2B1, SYTL4, TANC1, TAOK3, TASOR2,
TBC1D8, TENT2, TET1, THBS1, THSD4, TIMP3, TM9SF3, TMBIM6, TMCC1, TMEM123, TMEM127, TMEM183A, TMEM184B, TMEM64, TNRC18, TOM1L2, TPD52L1, TPM1, TPM4, TPR, TRAFD1, TRAPPC1, TRIM33, TRIM37, TRIO,
TSPAN12, TSPAN15, TTC6, TTC8, TYW1, UBE2H, UBE2I, UBE3C, UBL4A, UBR3, UBR4, UGDH, ULK1, URI1, USP47, UST, VARS1, VASP, VMP1, VPS13C, WAC, WBP1L, WDR37, WDR43, WDR44,
WDR70, WDR73, WIPF1, WNK1, WWOX, WWP1, XPR1, XRN1, XYLT1, YWHAE, YWHAZ, ZFAND3, ZFAND6, ZFHX3, ZMAT3, ZMYND8, ZNF394, ZNF398, ZNF43, ZNF609, ZNF786, ZNF804B, ZNRF2, ZYG11B

Down-regulated or lower (499):
ABI2, PLEKHA5, GPC6, ACTR3, RPS18, IFI6, ATG5, ABCC5, GINS2, UBAC2, EXT1, EIF3A, HERC6, MAP4K4, RSL24D1, TNK2, PSMF1, RERG, RPS2, NFATC2, RPRD2, ILF3, SMARCA5, PKIB, PKN2,
DNAJB14, ZNF33A, ABCB9, CHPT1, KRT19, AFG2A, SUGP2, MED13L, GFRA1, SSH2, ARID1A, ADGRG6, PAFAH1B1, PHACTR4, TRIM56, DDX46, PPM1E, SPTLC2, LAMP2, HCFC1, MACROD1, TNRC6B, KCNK6, UBE2R2, SSBP2,
H3-3B, DTNBP1, UBE2E1, EWSR1, HMGB1, NME1, RPS6, UBTF, TRIM25, RC3H1, EXD3, AKAP10, QSER1, DAAM1, PHF21A, PPM1H, MREG, STAT1, DCAKD, H2AZ1, SMC4, RAB7A, MYL6, ZBTB1, TSG101,
LGALS3BP, TTC3, GOLGA4, FLOT1, DTWD1, CLSTN2, ARHGEF10L, KLHL8, RIMS2, TRIP11, MYO10, UBE2D3, SCLT1, NPRL3, RRP15, ANKRD28, NUP210, ZNF638, SHTN1, SIPA1L3, CYRIB, TRERF1, RUNDC1, PDS5A, FRMD5,
MYCBP2, PBX3, FANCC, GAPDH, MIS18BP1, CUL3, MCCC2, PARP14, LDLRAD4, REEP3, EIF5, PRKRIP1, TRPS1, SLC39A6, CRADD, GRB2, ATL3, U2SURP, USP34, CDKAL1, SLC52A2, KIAA1958, GPBP1, EPB41L2, G3BP1,
SP3, SND1, PPP6R3, FPGS, TXN2, UBE2Z, DNASE2, CCNT1, NCOA6, COX6C, RPLP2, SPAG9, RNF130, RASA2, PHYKPL, TPBG, SCARB2, CLNS1A, RPS17, KIF5B, PCK2, OPA3, GYS1, RUNX1, NOS1AP,
BRIP1, RDH11, USP32, CYB5B, GOLGA1, JARID2, TPX2, PHTF1, KATNIP, XRCC6, CDC42, PA2G4, BRI3BP, UBE2E2, TRIM14, KPNB1, CDIN1, CPNE3, RBM6, NF1, NCOA5, LRBA, DSCAM, SPOP, DENR,
NVL, EPC1, EPHA4, RNGTT, MBD5, ABHD3, LUZP1, RPL34, URM1, AARS1, TUBGCP2, PRKAR1B, GALNT1, ATP2B4, FBXO11, TLK1, HELZ2, ATXN1, PPP3CA, DNAJC5, NDC80, ANKS1B, ADAR, NBEAL1, PLXNA4,
LRRC1, PPP1R13L, PRICKLE2, FARP2, PFDN4, KIAA1671, DIP2C, CPEB3, KHDRBS1, SCAMP2, DHDDS, ANKRD11, NUP205, PRR11, THOC7, SP100, FOXP1, TDRKH, PIP4K2A, SPCS3, TUBA1B, PSMD5, RBM15, AGAP1, PSMB2,
POGK, GTF2I, GABPB2, RPL37, CKAP5, FKTN, FA2H, SUPT20H, NCOA2, PRIM2, RBBP6, EIF1, RPS19, PSMC5, ARID4A, ZNF791, NUCB1, PCYOX1, CLN6, UGCG, ZHX2, ELF2, UIMC1, RPL38, CCDC12,
SHANK2, TFDP2, ADAM10, RAB14, FMN1, DDX56, SLC44A1, CRABP2, ZNF292, SAPCD2, KAT6B, RPL12, RPL21, UBE4A, TBCE, CHLSN, ATP6AP1, UBC, AKAP13, PLCB1, GID8, ENSA, LTBP3, NAP1L1, APRT,
TFF1, DNAAF9, ARB2A, PPA2, AKAP9, TAF1, ZRANB2, AGR2, TTC21B, RPS8, COMMD10, CENPF, HSP90AB1, WDR62, DEPTOR, MPP7, CDC73, ABR, SERF2, RANBP17, SLC25A3, FCHSD2, CELF1, ERCC3, KANSL1,
CBX5, PKP4, LRRC8A, BMPR1A, NSD2, DNA2, RAB3GAP2, DNM2, PIGM, APPBP2, RPL36A, HNRNPD, METTL16, PTPN18, AK1, COMMD1, RERE, MGAT5, BTN3A3, DAZAP2, EEF2, ELF4, SRGAP2, ARHGAP10, INF2,
FAM168B, IFITM3, MKI67, RPL36, MARCHF5, RPL35, ARL6IP6, RPL7A, HIBCH, ITPRID2, NUP214, GLG1, KMT2E, LDLRAD3, TBC1D2B, BTBD9, TUBB, CLOCK, LRP1B, CLASP1, TMEM245, ISG15, ASH1L, BPTF, DCAF7,
H1-0, ADCY1, CTDSPL2, EIF4G3, LARGE1, BBX, RNF121, GTF2IRD1, CALM1, OSBPL10, PFN1, SIRT7, MAML3, PTK2, ITCH, NR2C2, FOXRED2, KRT18, TSEN2, DOCK4, RGS17, DOP1B, CHSY1, ARFIP1, THOC2,
PTBP3, ATXN3, CCNI, YIPF4, AGO2, CPA6, STK39, SEMA3C, TPT1, TPI1, PCMT1, ATAD2, STRN, PMP22, PDSS2, RPS3, ANKIB1, UBXN4, PGRMC1, EIF2AK2, FBXL17, BRCA2, PRKCSH, XBP1, SRPK2,
DGKH, NMRAL1, PYGB, RNF213, RPL35A, DENND4C, TMOD3, VWA8, TBL1XR1, RPL11, EPRS1, IRX3, RPL23A, BMP7, LOC112694756, STRBP, ZC3HAV1, HNRNPA1, HDGFL3, OSBPL9, ITM2B, ANKRD12, RACK1, NUDC, PGRMC2,
APBB2, EMC3, UBR5, DENND1A, ATP2A3, COX8A, TUG1, SLX4IP, ATXN7L1, FAF1, GMDS, STOX2, HDLBP, HSPA5, NACA, MLEC, SKAP2, MCM6, FAM13B, PDE7A, SYNE2, SEC31A, HECTD4, CAMSAP2, MUC16,
KDM2A, ENO1, PAN3, GPR137, DSTYK, PDIA6, YLPM1, SDK1, FUS, SETD2, PKM, CAMKMT, ARFGEF1, ZNF652, EHBP1, KPNA2, FRYL, TMEM150C, PEBP1, MPP2, GPR107, ZNF627, FNBP1, ENY2, CHD1,
LDHA, KDM2B, PPT1, PSMD12, COPB1, TBC1D5, LIN52, ZNF714, TMPO, IFI27, CIZ1, RPL32, TANC2, FER, ARHGAP24, NCOA1, MTDH, RAPGEF2, ZDHHC20, CDK8, ACER3, BICDL1, PI4KB, BCL2
